# C-75-6423

Organism: Homo sapiens
Source: Harmonizome dataset CMAP Signatures of Differentially Expressed Genes for Small Molecules
Set type: small molecule perturbation
Association: gene-small molecule associations by differential expression of gene following small molecule perturbation
Measurement: gene expression by microarray

Increased expression (96):
NCAPH2 ZCCHC24 AIM2 SCN11A RIMS2 SPATS2L LCMT2 FAM149A NPHP1 ETV7 SCN3A MCOLN3 MAGEB2 PTX3 CDK14 FGF18 PPFIBP2 ADAMTS9 LOC100286895 CACNB2 ATXN7 HIPK3 SLC30A3 PTGER1 SH3GL3
COLEC12 IL12RB1 BLZF1 FBXO2 LAMB4 ATP8A2 KCNJ3 CDH12 PROM1 ARVCF ZFHX2 RAB11B MRC2 CALB1 IGKV1D-13 GMPR TRMT9B ARID1A GGA3 DPY19L1 PPIAL4A PCDHGB6 JCAD DNM3 FGF9
IKZF5 SLC7A8 MIP SERPINB10 FAM186A RPL35A ITGB3 CDH6 CBL HTR2A ZBED4 AKAP7 LY96 GOSR2 SPTLC3 LOC647070 DRD5 CTNS C1orf54 EDRF1 MFNG SCD5 AGBL2 KREMEN2 GPM6A
CALD1 MMP16 LAT2 UTRN ATF7 SPRY2 SPN ALOX5AP CYP3A5 SCAPER NEUROD1 GGA1 TRIM2 HFE NAV3 ATP10B CETN1 ITIH4 POM121L9P ZMYND8 TFG

Decreased expression (100):
- KAT5 (lysine acetyltransferase 5)
- SF3A2 (splicing factor 3a subunit 2)
- MAP3K8 (mitogen-activated protein kinase kinase kinase 8)
- DYSF (dysferlin)
- CENPO (centromere protein O)
- OXCT2 (3-oxoacid CoA-transferase 2)
- HOXC13 (homeobox C13)
- HIPK2 (homeodomain interacting protein kinase 2)
- TBL1XR1 (TBL1X/Y related 1)
- SMPDL3B (sphingomyelin phosphodiesterase acid like 3B)
- POLI (DNA polymerase iota)
- SH2D4A (SH2 domain containing 4A)
- S100A4 (S100 calcium binding protein A4)
- ELF3 (E74 like ETS transcription factor 3)
- NR1D2 (nuclear receptor subfamily 1 group D member 2)
- NRSN2 (neurensin 2)
- GDF5 (growth differentiation factor 5)
- BPGM (bisphosphoglycerate mutase)
- CRYBB2P1 (crystallin beta B2 pseudogene 1)
- ABL2 (ABL proto-oncogene 2, non-receptor tyrosine kinase)
- H1-4 (H1.4 linker histone, cluster member)
- ETAA1 (ETAA1 activator of ATR kinase)
- RHBDF2 (rhomboid 5 homolog 2)
- GMEB1 (glucocorticoid modulatory element binding protein 1)
- TESC (tescalcin)
- C1orf159 (chromosome 1 open reading frame 159)
- APLP1 (amyloid beta precursor like protein 1)
- HSPB6 (heat shock protein family B (small) member 6)
- FPGT (fucose-1-phosphate guanylyltransferase)
- SPEG (striated muscle enriched protein kinase)
- LINC00339 (long independently transcribed non-coding RNA 339)
- H4C3 (H4 clustered histone 3)
- SKA1 (spindle and kinetochore associated complex subunit 1)
- BCL9 (BCL9 transcription coactivator)
- GOLGA2P5 (GOLGA2 pseudogene 5)
- SUZ12P1 (SUZ12 pseudogene 1)
- RARS1 (arginyl-tRNA synthetase 1)
- CD82 (CD82 molecule)
- BNIP2 (BCL2 interacting protein 2)
- C14orf93 (chromosome 14 open reading frame 93)
- MACF1 (microtubule actin crosslinking factor 1)
- CYP26A1 (cytochrome P450 family 26 subfamily A member 1)
- ARHGEF3 (Rho guanine nucleotide exchange factor 3)
- SMU1 (SMU1 DNA replication regulator and spliceosomal factor)
- POMT2 (protein O-mannosyltransferase 2)
- UPK3B (uroplakin 3B)
- CRYM (crystallin mu)
- PSENEN (presenilin enhancer, gamma-secretase subunit)
- ASB7 (ankyrin repeat and SOCS box containing 7)
- YRDC (yrdC N6-threonylcarbamoyltransferase domain containing)
- C8orf44 (chromosome 8 putative open reading frame 44)
- METTL18 (methyltransferase 18, RPL3 N3(tau)-histidine)
- IPPK (inositol-pentakisphosphate 2-kinase)
- THOC6 (THO complex subunit 6)
- PEX26 (peroxisomal biogenesis factor 26)
- KDM8 (lysine demethylase 8 (putative))
- SLIT2 (slit guidance ligand 2)
- MUC3A (mucin 3A, cell surface associated)
- RAD54L2 (RAD54 like 2)
- ATG16L1 (autophagy related 16 like 1)
- PIM2 (Pim-2 proto-oncogene, serine/threonine kinase)
- GLS2 (glutaminase 2)
- GNG11 (G protein subunit gamma 11)
- INKA2 (inka box actin regulator 2)
- TMEM267 (transmembrane protein 267)
- COL4A5 (collagen type IV alpha 5 chain)
- B3GALT4 (beta-1,3-galactosyltransferase 4)
- ZNF250 (zinc finger protein 250)
- PGR (progesterone receptor)
- TSC22D4 (TSC22 domain family member 4)
- ERN2 (endoplasmic reticulum to nucleus signaling 2)
- ATP7B (ATPase copper transporting beta)
- SNAPC2 (small nuclear RNA activating complex polypeptide 2)
- H1-3 (H1.3 linker histone, cluster member)
- VPS9D1 (VPS9 domain containing 1)
- IRF2BP1 (interferon regulatory factor 2 binding protein 1)
- KCTD17 (potassium channel tetramerization domain containing 17)
- PCDHB8 (protocadherin beta 8)
- PRR4 (proline rich 4)
- ZMAT5 (zinc finger matrin-type 5)
- TBC1D2 (TBC1 domain family member 2)
- CLCN6 (Cl-/H+ antiporter 6)
- CYP2A7 (cytochrome P450 family 2 subfamily A member 7)
- EPX (eosinophil peroxidase)
- GEMIN8 (gem nuclear organelle associated protein 8)
- ZNF41 (zinc finger protein 41)
- PPP1R9A (protein phosphatase 1 regulatory subunit 9A)
- POLL (DNA polymerase lambda)
- ODF2 (outer dense fiber of sperm tails 2)
- TRIM13 (tripartite motif containing 13)
- CRMP1 (collapsin response mediator protein 1)
- KCNF1 (potassium voltage-gated channel modifier subfamily F member 1)
- NIPSNAP2 (nipsnap homolog 2)
- LIMS2 (LIM zinc finger domain containing 2)
- FERRY3 (FERRY endosomal RAB5 effector complex subunit 3)
- MMP17 (matrix metallopeptidase 17)
- CDKN2AIP (CDKN2A interacting protein)
- RNF208 (ring finger protein 208)
- H2AC15 (H2A clustered histone 15)
- PALS1 (protein associated with LIN7 1, MAGUK p55 family member)
